# Quinestrol_LS 180

Organism: Homo sapiens
Source: Harmonizome dataset Tahoe Therapeutics Tahoe 100M Perturbation Atlas
Set type: drug perturbation
Association: gene-drug perturbation associations by differential expression of gene following drug perturbation
Measurement: gene expression by RNA-seq

Quinestrol perturbation in LS 180 cell line (Tahoe Therapeutics)

Increased expression (100):
HSP90B1 LMO7 SLC12A2 HSPA5 EXT1 MYO1E MED13 TTC3 NFAT5 ATP2B1 SPTBN1 AREG GMDS CALR TXNIP LGR4 ITGA6 LOC102724023 GAREM1 PABPC1 GFPT1 AFF1 MYO5B SVIL EPS8
SLC38A2 CEMIP2 CD55 NEBL MACF1 CRIM1 TNFRSF21 AKAP13 PPP3CA PTPRK SPAG9 FBXO11 LURAP1L NAB1 ASPH HIVEP2 FAT1 TBC1D8 JAK1 ANXA1 RAPGEF2 P4HB PARD3 ARIH1 PELI1
FHIP1A SIK3 PARD3B PDIA4 TCF7L2 PDZD8 EGFR CTBP2 TGFBR3 TIPARP PPP1R15A MUC13 USP53 UBE2H ARHGAP42 DYRK1A CLCN3 MBNL1 ZSWIM6 TSC22D2 FOSB RORA MARCHF3 TPT1 HYOU1
JMJD1C HERPUD1 EMP1 UNC13B HUWE1 HNRNPA2B1 CANX INTS6 FNDC3B SQSTM1 UBN2 ERO1A SLC7A1 C3orf52 TEAD1 VMP1 FOXO1 PRG2 P4HA1 CDH17 DNAJC3 KMT2E TJP2 KLF6 ANKRD17

Decreased expression (100):
- NPSR1 (neuropeptide S receptor 1)
- GPRC5A (G protein-coupled receptor class C group 5 member A)
- TNS4 (tensin 4)
- ANXA2 (annexin A2)
- PTMA (prothymosin alpha)
- TMSB10 (thymosin beta 10)
- MDM2 (MDM2 proto-oncogene)
- KRT8 (keratin 8)
- GPHN (gephyrin)
- RNF43 (ring finger protein 43)
- MUC6 (mucin 6, oligomeric mucus/gel-forming (gene/pseudogene))
- NALF1 (NALCN channel auxiliary factor 1)
- ATP1B1 (ATPase Na+/K+ transporting subunit beta 1)
- TPM4 (tropomyosin 4)
- MUC5AC (mucin 5AC, oligomeric mucus/gel-forming)
- ONECUT3 (one cut homeobox 3)
- PKM (pyruvate kinase M1/2)
- FERMT1 (FERM domain containing kindlin 1)
- ACTN4 (actinin alpha 4)
- KIF5B (kinesin family member 5B)
- HSD17B12 (hydroxysteroid 17-beta dehydrogenase 12)
- FLNB (filamin B)
- CALB1 (calbindin 1)
- ITGB4 (integrin subunit beta 4)
- RPS24 (ribosomal protein S24)
- RPS6 (ribosomal protein S6)
- PIGR (polymeric immunoglobulin receptor)
- FOSL1 (FOS like 1, AP-1 transcription factor subunit)
- CD46 (CD46 molecule)
- S100A6 (S100 calcium binding protein A6)
- HSPD1 (heat shock protein family D (Hsp60) member 1)
- PTPRR (protein tyrosine phosphatase receptor type R)
- GCC2 (GRIP and coiled-coil domain containing 2)
- KLF3 (KLF transcription factor 3)
- PRSS3 (serine protease 3)
- PHLDA1 (pleckstrin homology like domain family A member 1)
- LOC112694756 (uncharaterized LOC112694756)
- PERP (p53 apoptosis effector related to PMP22)
- SLC35F3 (solute carrier family 35 member F3)
- MAML2 (mastermind like transcriptional coactivator 2)
- GBE1 (1,4-alpha-glucan branching enzyme 1)
- MUC17 (mucin 17, cell surface associated)
- INSIG1 (insulin induced gene 1)
- HMGA1 (high mobility group AT-hook 1)
- HSP90AA1 (heat shock protein 90 alpha family class A member 1)
- PATJ (PATJ crumbs cell polarity complex component)
- SCD (stearoyl-CoA desaturase)
- VCL (vinculin)
- FBXW7 (F-box and WD repeat domain containing 7)
- HSP90AB1 (heat shock protein 90 alpha family class B member 1)
- EPHA2 (EPH receptor A2)
- EREG (epiregulin)
- SLC35A3 (solute carrier family 35 member A3)
- EIF4G2 (eukaryotic translation initiation factor 4 gamma 2)
- SLC20A1 (solute carrier family 20 member 1)
- H1-0 (H1.0 linker histone)
- RPLP1 (ribosomal protein lateral stalk subunit P1)
- POTEF (POTE ankyrin domain family member F)
- GPA33 (glycoprotein A33)
- AVL9 (AVL9 cell migration associated)
- NDRG1 (N-myc downstream regulated 1)
- CAP1 (cyclase associated actin cytoskeleton regulatory protein 1)
- AHNAK (AHNAK nucleoprotein)
- SLC7A11 (solute carrier family 7 member 11)
- FRMD5 (FERM domain containing 5)
- ITFG1 (integrin alpha FG-GAP repeat containing 1)
- RPL23 (ribosomal protein L23)
- VDR (vitamin D receptor)
- TMEM45B (transmembrane protein 45B)
- PPP2R5C (protein phosphatase 2 regulatory subunit B'gamma)
- PPARG (peroxisome proliferator activated receptor gamma)
- MBD5 (methyl-CpG binding domain protein 5)
- EPCAM (epithelial cell adhesion molecule)
- NFIA (nuclear factor I A)
- PLAUR (plasminogen activator, urokinase receptor)
- RPL4 (ribosomal protein L4)
- SLCO1B3 (solute carrier organic anion transporter family member 1B3)
- CDC42BPA (CDC42 binding protein kinase alpha)
- ANTXR2 (ANTXR cell adhesion molecule 2)
- ITGB1 (integrin subunit beta 1)
- PNISR (PNN interacting serine and arginine rich protein)
- MATR3 (matrin 3)
- PRELID2 (PRELI domain containing 2)
- ITPR2 (inositol 1,4,5-trisphosphate receptor type 2)
- BCL2L1 (BCL2 like 1)
- GNAS (GNAS complex locus)
- TXNRD1 (thioredoxin reductase 1)
- ZMYND8 (zinc finger MYND-type containing 8)
- RACK1 (receptor for activated C kinase 1)
- TNFRSF10B (TNF receptor superfamily member 10b)
- RESF1 (retroelement silencing factor 1)
- BIRC6 (baculoviral IAP repeat containing 6)
- DERA (deoxyribose-phosphate aldolase)
- TFRC (transferrin receptor)
- RIN2 (Ras and Rab interactor 2)
- KDM7A (lysine demethylase 7A)
- RPL35A (ribosomal protein L35a)
- LDLR (low density lipoprotein receptor)
- PCDHB16 (protocadherin beta 16)
- FUT8 (fucosyltransferase 8)
